CPC006 HT115 6H-BRD-K53903639-80.0
Homo sapiens, Enrichr library LINCS L1000 Chem Pert

Set type: genes differentially expressed after treatment with a drug or compound
Resource: https://clue.io/

Up-regulated or higher (129):
NOS3, SNTB2, FOXG1, EPS8, EDA, DIMT1, CPNE6, REEP4, PPP6R1, TANC2, EDA2R, DDX31, CD7, ITGB3, ATN1, PRKCI, ITGB5, PIGF, GNAI3, CYP2A7, IFI44L, KIT, SNHG32, NR2F6, ATP6V1C1,
PMP22, GJB3, C6orf47, SNCA, HBB, SOS2, NPEPL1, CCDC30, STK10, CNOT8, KLHL26, PLPBP, C1orf56, PPP1R14B, KCNQ1, CCNK, IKBKE, GAPDH, GPRASP3, CAPRIN1, NPRL3, SLC25A13, ULK2, ABI2, PRPF18,
HNF4A, ZNF407, CWC25, MTCL1, BNIP3, NPBWR2, CDC42, SEC61A2, PPIA, KNL1, APBB2, CAPN9, CEP72, STX1A, ARTN, DICER1, RARB, MPP3, IKBKB, PTPN21, CNOT3, AKAP10, PSMB10, PROS1, ATP2A3,
IFT81, RNMT, IL27RA, APRT, HUS1, LYRM1, KRT31, AKT1, PPIG, HNRNPH2, OLFML2B, AOX1, HUNK, ATF5, IL22RA1, IGHM, GRN, AGPAT5, CCHCR1, BTBD7, PNLIPRP2, RELB, ERG, ST3GAL6, ID4,
CDKL3, PLS1, LHX1, ABHD5, NOSIP, ETAA1, NAV2, CCT8L2, KNG1, ARHGAP33, PGRMC1, PMPCA, NRXN2, FN1, EPN2, ESYT1, CCDC144A, CCKBR, DENR, GPX3, IGF2R, COLGALT2, PODNL1, FGA, ABHD6,
CDKN2D, BAX, FUS, LAMP2

Down-regulated or lower (49):
ADA, AHNAK, ATF4, ATOX1, ATP6V1E1, BEX4, BZW1, CACNB1, CAT, CD81, CDHR1, CHD3, DAG1, DDX23, DNAJC4, DPP6, ECD, ERLIN1, FAM171A1, FGFR2, FMO2, FOXA2, GABRQ, HFE, HLA-B,
HLTF, ICAM1, IGF2R, ITCH, KAT6A, LDAH, LIPA, LRP10, MISP, MROH7, MYNN, PHKB, POLE2, PTPRO, RFX5, SESN1, SH3BP5, SLC27A3, SMARCA4, SMNDC1, SNX11, SPATA6, TIMM9, TRIB1
